Organism: Homo sapiens
Source: CM4AI KOLF21J CRISPRi Gene Perturbation Atlas, Harmonizome

Up-regulated genes (252):
ABCA13, ABCC12, ABTB2, ACER2, ACOT11, ACOT12, ADAM29, AIPL1, AKNAD1, AKR7A3, ALOX15B, ANGPTL4, ANKMY1, ANKS4B, AQP7, ARL13A, ARSK, ASCL3, ATP5PF, AVPR1B, BAAT, BCL2L15, C10orf53, C17orf113, C1orf232,
C8orf74, C9orf152, CA7, CABCOCO1, CACNA2D4, CALHM1, CASP5, CCDC179, CCDC195, CCR6, CD163, CD99, CDCA2, CDHR4, CEP295NL, CES4A, CHST8, CIMIP2B, CIROP, CLCF1, CLDN34, COL19A1, CREG1, CSTA, CTSW,
CXCR4, CYP1A2, CYP26B1, CYTH2, DAPL1, DCAF6, DEPP1, DHX30, DLK2, DNAJC22, DNASE2B, DOCK8, DPP10, DUSP29, EGR3, EHF, EMILIN2, ENTPD6, EPM2AIP1, ERVW-1, EXOC1L, F13B, FAM167A, FBXL6, FBXO39,
FGF3, FOXE3, FRG2C, FUT3, G6PC1, GABRR2, GAL3ST2, GARIN6, GATA5, GATA6, GBP3, GGT6, GJB4, GJC2, GKN1, GNG10, GNLY, GOLGA6A, GOLGA6L7, GOLGA8M, GPR26, GPR6, GRAPL, GRHL2, GRXCR2,
GSX2, H3C14, HIC1, HP1BP3, HSD17B13, HTD2, IBSP, IGFL2, IGFL3, IL6, INHBB, IRS2, ITGAX, ITIH2, KCNA5, KCNA7, KLK3, KLRF1, KLRF2, KRT20, LANCL1, LHX2, LOC124900192, LRRC24, LRRC31,
LRRC55, LTB, LY6L, LY96, LYSMD4, MAGEA12, MBOAT1, MGLL, MOV10L1, MROH2A, MS4A15, MS4A3, MSMO1, MT1A, MYL1, NAA11, NANOGNB, NCR3, NFKBIA, NHLRC1, NOL7, NOTCH2, NRAP, NT5C1B, OASL,
OR10AG1, OR52N1, P2RY4, PANO1, PAXBP1, PCDH1, PGA5, PGC, PGLYRP1, PHF24, PIRT, PLEK2, PLEKHG7, PMCH, PNPLA1, PPP1R14C, PPP1R3G, PRG4, PRKX, PROZ, PRSS2, PRSS37, PRSS54, PRSS55, PSMD3,
RAB44, RAX, RCE1, RFX6, RGS8, RGSL1, RHOA, RNASE7, RNF17, RSPH6A, RUFY4, SCN10A, SCN3A, SCRT1, SDR9C7, SELL, SENP1, SERPINI2, SHISAL2A, SHOX2, SIGLEC15, SLAMF1, SLC11A1, SLC30A2, SLC5A9,
SLC6A3, SLC9A4, SLCO2B1, SPACA1, SPATA33, SPATS1, SPDYE18, SPINK6, SSC5D, STARD6, STK40, STRC, SULT1A4, SULT1E1, SYCP1, TAB3, TBC1D16, TBC1D25, TBX3, TEKT5, TM4SF1, TMCO2, TMEM100, TMEM131L, TMEM95,
TNFRSF17, TNFSF15, TNFSF18, TRAPPC3L, TRIM15, TUBB1, UGT1A8, UPB1, VAV3, VCX3A, VSTM5, VWA5B2, WDR13, WDR90, WNT4, WTIP, YWHAB, YY2, ZBED6, ZBTB46, ZCCHC24, ZKSCAN3, ZNF185, ZNF503, ZNF697,
ZSCAN25, ZSWIM2

Silenced gene: DNAJC11
